Clobetasol propionate_RPMI-7951
Homo sapiens, Harmonizome dataset Tahoe Therapeutics Tahoe 100M Perturbation Atlas

Clobetasol propionate perturbation in RPMI-7951 cell line (Tahoe Therapeutics)

Set type: drug perturbation
Association: gene-drug perturbation associations by differential expression of gene following drug perturbation
Measurement: gene expression by RNA-seq

Increased expression (100):
- MT2A (metallothionein 2A)
- AKAP12 (A-kinase anchoring protein 12)
- PTPRG (protein tyrosine phosphatase receptor type G)
- NAV2 (neuron navigator 2)
- IRAK3 (interleukin 1 receptor associated kinase 3)
- ESYT2 (extended synaptotagmin 2)
- GBE1 (1,4-alpha-glucan branching enzyme 1)
- SH3RF3 (SH3 domain containing ring finger 3)
- HMGA2 (high mobility group AT-hook 2)
- ABLIM3 (actin binding LIM protein family member 3)
- TOP1 (DNA topoisomerase I)
- ZMYND8 (zinc finger MYND-type containing 8)
- RBMS3 (RNA binding motif single stranded interacting protein 3)
- HIPK2 (homeodomain interacting protein kinase 2)
- MT1E (metallothionein 1E)
- HIP1 (huntingtin interacting protein 1)
- TBC1D8 (TBC1 domain family member 8)
- CD109 (CD109 molecule)
- MT1X (metallothionein 1X)
- MYO1B (myosin IB)
- SDK1 (sidekick cell adhesion molecule 1)
- DIP2C (DIP2 acetate--CoA ligase C (putative))
- PHC2 (polyhomeotic homolog 2)
- FAM13A (family with sequence similarity 13 member A)
- UBR5 (ubiquitin protein ligase E3 component n-recognin 5)
- MMAB (metabolism of cobalamin associated B)
- CENPF (centromere protein F)
- PID1 (phosphotyrosine interaction domain containing 1)
- ABCA1 (ATP binding cassette subfamily A member 1)
- FNDC3A (fibronectin type III domain containing 3A)
- TGM2 (transglutaminase 2)
- JPH2 (junctophilin 2)
- HIF1A (hypoxia inducible factor 1 subunit alpha)
- RBM39 (RNA binding motif protein 39)
- ACSL1 (acyl-CoA synthetase long chain family member 1)
- LAMB1 (laminin subunit beta 1)
- PCBP3 (poly(rC) binding protein 3)
- LOX (lysyl oxidase)
- OGT (O-linked N-acetylglucosamine (GlcNAc) transferase)
- GPCPD1 (glycerophosphocholine phosphodiesterase 1)
- ZEB2 (zinc finger E-box binding homeobox 2)
- TRAM2 (translocation associated membrane protein 2)
- HS2ST1 (heparan sulfate 2-O-sulfotransferase 1)
- SNAP25 (synaptosome associated protein 25)
- YEATS2 (YEATS domain containing 2)
- SNED1 (sushi, nidogen and EGF like domains 1)
- SETD5 (SET domain containing 5)
- ANKRD28 (ankyrin repeat domain 28)
- DIAPH3 (diaphanous related formin 3)
- SSBP2 (single stranded DNA binding protein 2)
- TSC22D3 (TSC22 domain family member 3)
- TFG (trafficking from ER to golgi regulator)
- FOXO3 (forkhead box O3)
- HNRNPDL (heterogeneous nuclear ribonucleoprotein D like)
- CACNA1C (calcium voltage-gated channel subunit alpha1 C)
- RAPH1 (Ras association (RalGDS/AF-6) and pleckstrin homology domains 1)
- LPAR1 (lysophosphatidic acid receptor 1)
- FKBP5 (FKBP prolyl isomerase 5)
- ZNF292 (zinc finger protein 292)
- PER1 (period circadian regulator 1)
- OGA (O-GlcNAcase)
- UBE2E1 (ubiquitin conjugating enzyme E2 E1)
- TGFBR2 (transforming growth factor beta receptor 2)
- FN1 (fibronectin 1)
- DNER (delta/notch like EGF repeat containing)
- CDK19 (cyclin dependent kinase 19)
- PTBP2 (polypyrimidine tract binding protein 2)
- DDR2 (discoidin domain receptor tyrosine kinase 2)
- XPO1 (exportin 1)
- PDLIM5 (PDZ and LIM domain 5)
- SEC23A (SEC23 homolog A, COPII component)
- MLLT10 (MLLT10 histone lysine methyltransferase DOT1L cofactor)
- FOXO1 (forkhead box O1)
- ZNF148 (zinc finger protein 148)
- AKAP13 (A-kinase anchoring protein 13)
- CCN4 (cellular communication network factor 4)
- TOP2A (DNA topoisomerase II alpha)
- TMEM39A (transmembrane protein 39A)
- ANGPTL4 (angiopoietin like 4)
- AUH (AU RNA binding methylglutaconyl-CoA hydratase)
- DYNC2H1 (dynein cytoplasmic 2 heavy chain 1)
- STXBP5 (syntaxin binding protein 5)
- PHLDB2 (pleckstrin homology like domain family B member 2)
- HELZ (helicase with zinc finger)
- GIGYF2 (GRB10 interacting GYF protein 2)
- DAAM2 (dishevelled associated activator of morphogenesis 2)
- SNX13 (sorting nexin 13)
- FNIP1 (folliculin interacting protein 1)
- AGFG1 (ArfGAP with FG repeats 1)
- UGP2 (UDP-glucose pyrophosphorylase 2)
- NCOA3 (nuclear receptor coactivator 3)
- CRLS1 (cardiolipin synthase 1)
- PACSIN2 (protein kinase C and casein kinase substrate in neurons 2)
- TPX2 (TPX2 microtubule nucleation factor)
- NUP58 (nucleoporin 58)
- ELL2 (elongation factor for RNA polymerase II 2)
- SLC19A2 (solute carrier family 19 member 2)
- ECT2 (epithelial cell transforming 2)
- ZNF451 (zinc finger protein 451)
- ITGA5 (integrin subunit alpha 5)

Decreased expression (100):
VIM TIMP3 GAPDH B2M STC1 HLA-B COL1A2 CXCL8 SPARC COL1A1 FRMD4A FTL NDRG1 CD44 HSPA5 PSD3 EXT1 TMSB10 INHBA IFI6 TFPI2 PTMA COL6A2 STAT1 PARP14
CDH13 TPM1 SP100 NAV1 COL6A1 POTEF HSP90B1 IGFBP3 LOXL2 HLA-A IFIH1 NRP1 ITPR1 IER3 TPT1 ENO1 TPM4 IL1B AGAP1 MARCKS EIF2AK2 EML5 RPLP1 APCDD1L KCNMA1
EGR1 IFITM3 CEMIP DCBLD2 TNNC1 PKM RPS6 CALR TMEM178B HDAC9 ZBTB38 IFI16 TMEM158 PLOD2 TRIO ZBTB20 IQCJ-SCHIP1 LOC102724023 MMP14 HLA-C ARL4C PITPNC1 IFI44L SLIT2 ZEB1
COL5A3 ACTG1 TGFBI S100A6 DLG1 GNAS TIMP1 ABL2 IFIT3 HSP90AA1 ZC3HAV1 MX2 RIGI ICAM1 PALM2AKAP2 BHLHE40 EPSTI1 RPL35A PMP22 CADM1 MX1 RABGEF1 HLA-E P4HA2 MMP2
